# Calcitriol

Organism: Homo sapiens
Source: Enrichr library LINCS L1000 Chem Pert Consensus Sigs
Set type: genes differentially expressed after treatment with a drug or compound
Resource: https://maayanlab.cloud/sigcom-lincs/#/Download

Up-regulated or higher (247):
AKR1C2, LUM, SRGN, SERPINB3, NFKBIA, DLC1, LRRC17, GALNT14, TFPI2, KYNU, ITGAM, FGFR1, HAS2, VWF, SLPI, GALNT7, CDC20, AKR1C1, FXYD6, PDAP1, TREM1, DUSP5, BCL2A1, KAZN, PTN,
MS4A3, LHFPL6, SPRY2, GPX3, C1QA, MYH3, SOBP, COL6A1, DDIT4, ME1, C7, PRTN3, NAMPT, ZMIZ1, TSKU, COMT, DEFA4, GPD1L, EPS8, TFPI, LIMCH1, LGALS3BP, TGM2, TOP2A, CEACAM6,
CSTA, SOX11, KCNE4, CRISP3, NRIP1, PRMT1, MUC5B, MET, LDB2, FOSL1, HMOX1, SEMA3C, ALOX5, CLEC7A, MAP1B, EGR2, FTH1, BCAP31, MYOT, FMO2, ALDH3A1, MB, HMGA2, SPRED2, GPI,
CXCR2, FOXM1, IGFBP3, KRT19, PDLIM5, ACTA1, PIR, DMXL2, ABCC3, MYL1, MYBPC1, CCNB1, IGFBP4, EPHX1, MAPK13, KLHL41, TMEM176B, FABP7, HPGD, AGR2, IGF2BP3, STMN2, S100A8, SHOX2, COL6A2,
PLPP3, HILPDA, MALL, SRD5A1, KLF5, CAPN6, G0S2, DKK1, G6PD, MFAP4, ANO10, BGN, MYH11, DES, STEAP3, B4GALT5, CFD, TNNC1, EREG, COL4A3, MGP, KRT13, HAMP, TRIM16, IGLL1,
FGR, TSPAN8, SLC7A5, UCHL1, PLAC8, AKR1C3, CXCL12, PLIN2, PTX3, CTSC, BAD, BCAT1, LDB3, GEM, SEMA5A, CNIH3, RGS4, DDR2, SCEL, FXYD1, FBXO11, TNFAIP2, POPDC3, SPP1, ADGRE5,
MMP1, TTN, PLAT, ENPP2, WNT5A, SSBP2, EIF4EBP1, S100P, ENG, IGFBP6, DNAJA3, DHCR7, AKR1B10, PDGFA, TALDO1, ABCA8, SLC17A6, PITX1, RGS17, KANK2, OLFM4, MGLL, PDGFRA, AMPD3, AKR1B1,
TMPRSS11E, GSTP1, DLK1, PRR16, PNMA2, HMGB3, GAP43, STC2, C1QB, TCEA2, PGD, PTGIS, TLE2, COL1A1, CES1, DST, IL13RA2, CLGN, STC1, TXNRD1, SCD, PTGES, NSDHL, NQO1, CKM,
RND3, ALDH1A1, NPC1, HPCAL1, TLR4, GPNMB, RXRA, ALOX5AP, TUBB, PHLDA1, GULP1, ABL1, BDNF, INSIG1, RAD23B, CXCL6, ID1, NES, PLXNA1, LPAR1, COL1A2, FBP1, STK39, GPX2, PFN2,
EIF5, CEBPA, HSD11B1, NEIL3, MAB21L1, COL3A1, AUTS2, HES1, HSPB8, CHI3L1, PVALB, COL6A3, RAB5IF, HSPB7, S100A11, PKM, CLIP4, PLBD1, ACOT7, ITGB2, CLIC2, GALNT12

Down-regulated or lower (242):
ABLIM1 AEBP1 AGT AIDA AKIRIN1 ANKRD11 ARHGEF3 ARMCX2 ARMCX3 ASRGL1 ATF3 ATXN1 BCL11A BPHL BTG2 BTG3 C1QTNF3 CADM1 CAMLG CASP7 CAST CCN2 CCNG1 CCR2 CD2
CD200 CD48 CD55 CD93 CDSN CELF2 CEMIP2 CFB CLCA1 CLDN3 CLEC2B COBL COL10A1 COL11A1 COL5A2 COMP CPE CRIP1 CRK CSRP2 CXADR CYTIP DDX3Y DEGS1 DEPTOR
DNAJB2 DNAJB9 DUSP14 DUSP3 EAPP EEF1D EFNA1 EIF1AY EIF3E EIF3H EIF3M EIF5B ENC1 ENPP1 EPPK1 ESR1 EVI2A F13A1 FAM117A FBXW7 FKBP11 FST GAS1 GAS6 GBP1
GJA1 GMPR GNAL GPX1 GPX7 GREM1 GSTM3 GTF2B HACD2 HECA HERC6 HERPUD1 HLA-B HLA-DOB HLA-DQA1 HLA-F HOXC6 IFI16 IFI27 IFI35 IFI44 IFI6 IFIH1 IFIT1 IFIT3
IL16 IL6R IRF7 IRF9 ISCA1 ISG15 ISG20 KANK1 KDM5D KIAA0040 KLF13 KLK10 KLK5 KLK7 KLK8 KRT1 KRT14 KRT2 LAMP5 LEF1 LIMK2 LIMS1 LPAR6 LRRC15 LRRFIP1
LSM5 LTB LXN MAN2A1 MGAT2 MICA MICB MMP11 MT1E MT1F MX1 MXRA5 MXRA7 NAT1 NCOA2 NEDD9 NELL2 NEU1 NID1 NME3 NR4A2 NRGN NSA2 OAS3 OCA2
OPTN OSBPL3 PARP12 PF4 PGGHG PLPP1 PLXNC1 PMAIP1 PPP1R16B PPP3CA PSMB8 PTGER3 PTGER4 PTPRK R3HDM4 RAB29 RAB40B RAB4A RABGGTB RBM3 REG1A REG3A RFX5 RGCC RGS10
RHOB RIOX2 RNF11 RPL36 RPL36AL RPS17 RPS27L RPS4Y1 RSAD2 RSL1D1 RSL24D1 RTP4 S100A10 SARAF SCGB1D2 SCGB2A2 SCUBE2 SDC2 SELL SERINC1 SERINC5 SERPINF1 SESN1 SH3BGRL SKAP1
SLC16A1 SLC30A1 SLC39A14 SNRPE SP100 SP110 SPINK1 SPON1 SPON2 SPOP ST6GAL1 TGFBI THBS1 THY1 TLE1 TMEM123 TMPRSS3 TNFSF10 TNFSF4 TOB1 TOR1AIP1 TPD52 TPST2 TRIM22 TRPM4
TRPS1 TSPYL1 TUBB2A TUFT1 UQCRB VTCN1 XAF1 ZFP36L2 ZKSCAN1 ZMAT3 ZNF217 ZNF264 ZNF277 ZNF430 ZNF586 ZNF652 ZNF91
